CPC009 MCF7 24H-BRD-K02174945-10.0
Homo sapiens, Enrichr library LINCS L1000 Chem Pert

Set type: genes differentially expressed after treatment with a drug or compound
Resource: https://clue.io/

Up-regulated or higher (76):
- MAU2 (MAU2 sister chromatid cohesion factor)
- COL10A1 (collagen type X alpha 1 chain)
- BNC2 (basonuclin zinc finger protein 2)
- CEP164 (centrosomal protein 164)
- ERAP1 (endoplasmic reticulum aminopeptidase 1)
- PKLR (pyruvate kinase L/R)
- ITGA2B (integrin subunit alpha 2b)
- HNRNPH2 (heterogeneous nuclear ribonucleoprotein H2)
- DNAJC22 (DnaJ heat shock protein family (Hsp40) member C22)
- EEF1D (eukaryotic translation elongation factor 1 delta)
- CTSL (cathepsin L)
- GAPDH (glyceraldehyde-3-phosphate dehydrogenase)
- DCAF8 (DDB1 and CUL4 associated factor 8)
- APEH (acylaminoacyl-peptide hydrolase)
- CASP10 (caspase 10)
- ITGA5 (integrin subunit alpha 5)
- ADCY3 (adenylate cyclase 3)
- DLGAP2 (DLG associated protein 2)
- ZNF93 (zinc finger protein 93)
- ATP6V0E1 (ATPase H+ transporting V0 subunit e1)
- ATP6V1E1 (ATPase H+ transporting V1 subunit E1)
- CREBBP (CREB binding lysine acetyltransferase)
- CLN8 (CLN8 transmembrane ER and ERGIC protein)
- BLNK (B cell linker)
- IFT122 (intraflagellar transport 122)
- UTP25 (UTP25 small subunit processome component)
- C2 (complement C2)
- BLOC1S1 (biogenesis of lysosomal organelles complex 1 subunit 1)
- AOX1 (aldehyde oxidase 1)
- DPF2 (double PHD fingers 2)
- ITGA6 (integrin subunit alpha 6)
- ABCA6 (ATP binding cassette subfamily A member 6)
- SHTN1 (shootin 1)
- FAM174B (family with sequence similarity 174 member B)
- FEZ2 (fasciculation and elongation protein zeta 2)
- CEP85 (centrosomal protein 85)
- ANXA2P2 (annexin A2 pseudogene 2)
- HMG20B (high mobility group 20B)
- PTMA (prothymosin alpha)
- ATXN2L (ataxin 2 like)
- CROCC (ciliary rootlet coiled-coil, rootletin)
- ZZEF1 (zinc finger ZZ-type and EF-hand domain containing 1)
- CBLL1 (Cbl proto-oncogene like 1)
- RENBP (renin binding protein)
- PPP2R5D (protein phosphatase 2 regulatory subunit B'delta)
- ZPBP (zona pellucida binding protein)
- ANXA2P1 (annexin A2 pseudogene 1)
- IFT81 (intraflagellar transport 81)
- CTRB2 (chymotrypsinogen B2)
- ZRSR2 (zinc finger CCCH-type, RNA binding motif and serine/arginine rich 2)
- ATRAID (all-trans retinoic acid induced differentiation factor)
- CRB1 (crumbs cell polarity complex component 1)
- IFT74 (intraflagellar transport 74)
- DENR (density regulated re-initiation and release factor)
- ABCA5 (ATP binding cassette subfamily A member 5)
- IFNA2 (interferon alpha 2)
- ZYX (zyxin)
- ZNHIT1 (zinc finger HIT-type containing 1)
- ACSBG1 (acyl-CoA synthetase bubblegum family member 1)
- MBNL1 (muscleblind like splicing regulator 1)
- DERA (deoxyribose-phosphate aldolase)
- ZSCAN12 (zinc finger and SCAN domain containing 12)
- ARIH1 (ariadne RBR E3 ubiquitin protein ligase 1)
- CD47 (CD47 molecule)
- IDH1 (isocitrate dehydrogenase (NADP(+)) 1)
- PPP1R17 (protein phosphatase 1 regulatory subunit 17)
- SPATA6 (spermatogenesis associated 6)
- ZSCAN16 (zinc finger and SCAN domain containing 16)
- CITED2 (Cbp/p300 interacting transactivator with ED-rich tail 2)
- ZNF839 (zinc finger protein 839)
- ALG6 (ALG6 alpha-1,3-glucosyltransferase)
- HTR3A (5-hydroxytryptamine receptor 3A)
- DKC1 (dyskerin pseudouridine synthase 1)
- SOX11 (SRY-box transcription factor 11)
- LAMP5 (lysosome associated membrane protein 5)
- HESX1 (HESX homeobox 1)

Down-regulated or lower (84):
- ARFIP2 (ARF interacting protein 2)
- SMYD3 (SET and MYND domain containing 3)
- MAPRE3 (microtubule associated protein RP/EB family member 3)
- GGTLC1 (gamma-glutamyltransferase light chain 1)
- TALDO1 (transaldolase 1)
- SUPV3L1 (Suv3 like RNA helicase)
- SND1-IT1 (SND1 intronic transcript 1)
- UBE3C (ubiquitin protein ligase E3C)
- TNPO2 (transportin 2)
- SUB1 (SUB1 regulator of transcription)
- NR2E3 (nuclear receptor subfamily 2 group E member 3)
- IDUA (alpha-L-iduronidase)
- DNPH1 (2'-deoxynucleoside 5'-phosphate N-hydrolase 1)
- SNHG20 (small nucleolar RNA host gene 20)
- NR3C2 (nuclear receptor subfamily 3 group C member 2)
- ENTPD4 (ectonucleoside triphosphate diphosphohydrolase 4)
- CRYGB (crystallin gamma B)
- TCF3 (transcription factor 3)
- CCNC (cyclin C)
- DPY19L2P2 (DPY19L2 pseudogene 2)
- TBC1D1 (TBC1 domain family member 1)
- AP1S2 (adaptor related protein complex 1 subunit sigma 2)
- PHKA1 (phosphorylase kinase regulatory subunit alpha 1)
- ATP6V0A1 (ATPase H+ transporting V0 subunit a1)
- NEU2 (neuraminidase 2)
- EXT1 (exostosin glycosyltransferase 1)
- TANC2 (tetratricopeptide repeat, ankyrin repeat and coiled-coil containing 2)
- GUF1 (GTP binding elongation factor GUF1)
- ZWILCH (zwilch kinetochore protein)
- DYRK2 (dual specificity tyrosine phosphorylation regulated kinase 2)
- APOE (apolipoprotein E)
- ACOX1 (acyl-CoA oxidase 1)
- GRM5 (glutamate metabotropic receptor 5)
- RAD9A (RAD9 checkpoint clamp component A)
- PTPN22 (protein tyrosine phosphatase non-receptor type 22)
- AGTR2 (angiotensin II receptor type 2)
- KNOP1 (lysine rich nucleolar protein 1)
- RAB11FIP2 (RAB11 family interacting protein 2)
- HTR5A (5-hydroxytryptamine receptor 5A)
- AIMP1 (aminoacyl tRNA synthetase complex interacting multifunctional protein 1)
- DTNA (dystrobrevin alpha)
- INPP5B (inositol polyphosphate-5-phosphatase B)
- AP1S1 (adaptor related protein complex 1 subunit sigma 1)
- CILP (cartilage intermediate layer protein)
- PNMA2 (PNMA family member 2)
- IRF5 (interferon regulatory factor 5)
- KIR3DL1 (killer cell immunoglobulin like receptor, three Ig domains and long cytoplasmic tail 1)
- ADRB3 (adrenoceptor beta 3)
- ACSL5 (acyl-CoA synthetase long chain family member 5)
- CDK10 (cyclin dependent kinase 10)
- CDKN2A (cyclin dependent kinase inhibitor 2A)
- ADD3 (adducin 3)
- HNF4A (hepatocyte nuclear factor 4 alpha)
- HAVCR1 (hepatitis A virus cellular receptor 1)
- CD207 (CD207 molecule)
- CNPPD1 (cyclin Pas1/PHO80 domain containing 1)
- CHML (CHM like Rab escort protein)
- CDC27 (cell division cycle 27)
- ASS1 (argininosuccinate synthase 1)
- FLT1 (fms related receptor tyrosine kinase 1)
- CA5BP1 (carbonic anhydrase 5B pseudogene 1)
- DCAF11 (DDB1 and CUL4 associated factor 11)
- NUDT7 (nudix hydrolase 7)
- CCDC92 (coiled-coil domain containing 92)
- TRAM2 (translocation associated membrane protein 2)
- ALMS1 (ALMS1 centrosome and basal body associated protein)
- AFF1 (ALF transcription elongation factor 1)
- YRDC (yrdC N6-threonylcarbamoyltransferase domain containing)
- G6PC2 (glucose-6-phosphatase catalytic subunit 2)
- KDM4B (lysine demethylase 4B)
- BTD (biotinidase)
- LILRB3 (leukocyte immunoglobulin like receptor B3)
- ITIH4 (inter-alpha-trypsin inhibitor heavy chain 4)
- AAK1 (AP2 associated kinase 1)
- CARD8 (caspase recruitment domain family member 8)
- JAKMIP2 (janus kinase and microtubule interacting protein 2)
- HOXB8 (homeobox B8)
- ANKRD26 (ankyrin repeat domain 26)
- DECR2 (2,4-dienoyl-CoA reductase 2)
- IGHM (immunoglobulin heavy constant mu)
- OR10J1 (olfactory receptor family 10 subfamily J member 1)
- VCL (vinculin)
- PROM1 (prominin 1)
- PRNP (prion protein (Kanno blood group))
